Organism: Homo sapiens
Source: Harmonizome dataset NIBR DRUG-seq U2OS MoA Box Gene Expression Profiles
Set type: drug perturbation
Association: gene-drug perturbation associations by differential expression of gene following drug perturbation
Measurement: gene expression by RNA-seq

Increased expression (1):
- GNAS (GNAS complex locus)

Gene list: AB-17-LS35_0.1uM
Dose=0.1uM, Prostanoid TP Antagonists (Novartis)
